Gene list: Finasteride_NCI-H1573
Species: Homo sapiens
Database: Harmonizome dataset Tahoe Therapeutics Tahoe 100M Perturbation Atlas
Description: Finasteride perturbation in NCI-H1573 cell line (Tahoe Therapeutics)
Set type: drug perturbation
Association: gene-drug perturbation associations by differential expression of gene following drug perturbation
Measurement: gene expression by RNA-seq

Increased expression (100):
EGFR, TXNRD1, LAMC2, ASPH, TBC1D22A, THSD4, MYH9, SOD2, CES1, SMAD3, LAMB3, ERRFI1, LANCL2, KCNMA1, PLEC, SLTM, CYP24A1, PTPRM, GRB10, MACF1, CEMIP, PITPNC1, GCLC, PABPC1, AGO2,
ANXA2, NAMPT, SEMA4B, PPP6R3, LDHA, CAMTA1, MKI67, PTPRJ, PTGS2, KANSL1, SMG1, GSK3B, ENO1, ITGB1, PPFIA1, TES, STAT1, ZC3H11A, NPAS2, RUNX1, DYNC1H1, CTNNA1, ETS1, SHANK2, FAM13A,
HOOK2, FNDC3B, USP34, LOC112694756, LMO7, BZW1, AGAP1, APP, NGLY1, VOPP1, AHNAK, MAP4K4, KIAA1217, HNRNPU, HDLBP, ATP13A3, AKAP13, FAT1, SPAG9, DSPP, PTK2, DDX5, STC1, BCAR3, ARHGAP32,
ARRDC3, ANO6, RNF169, EPAS1, ELL2, LRP1B, RAB7A, GLS2, PRRC2C, FNIP1, CYFIP1, VMP1, TRIP12, UBC, SPTBN1, UBA6, FHIP1A, EIF4B, HIVEP2, ZFC3H1, GRAMD1B, GNAI3, BNIP3L, CDCP1, ANXA5

Decreased expression (100):
GAPDH TMSB10 MT2A FTL PTMA EGR1 RPL35A NDRG1 RPLP1 SEC61G GPRC5A TPT1 RPS6 HSP90B1 ERO1A RPL37A RPL31 RPS12 RPL12 RPS3 SEMA3C RPS27 P4HB RPS19 WSB1
RPS8 RPS24 RPL19 RPS29 CST3 NR4A2 MT1X RPLP0 RPS23 RPS27A RPL34 RPL36 RPS17 RPLP2 RPL9 UBE2B S100A10 RPS25 HMGA1 S100P CEACAM5 RPS14 RPL37 RPL11 MKNK2
RPL17-C18orf32 ANKRD37 RPS10 RPS13 RPS21 COX4I1 UQCRB RPS11 IFI6 RPL8 CDK2AP2 RPL5 RACK1 RPL28 RPL23 GNAS NSUN6 RPL18 S100A11 S100A9 MYOF LOC102724023 CIB1 ELF3 RPL30
AREG WASF2 COX7C ROCK1 OFD1 RPL27 PKM HMGN5 ASTN2 EEF1D BLZF1 RPS16 RPL36AL VIM ZSWIM6 ENO2 RAP2B POFUT4 GUK1 RPL32 S100A6 IER3 CALM1 FOXP1 COXFA4L3
